Set: CPC014 MCF7 6H-ei-148-10.0
Species: Homo sapiens
Database: Enrichr library LINCS L1000 Chem Pert
Set type: genes differentially expressed after treatment with a drug or compound
Resource: https://clue.io/

Up-regulated or higher (13):
- ART3 (ADP-ribosyltransferase 3 (inactive))
- KLF3-AS1 (KLF3 antisense RNA 1)
- IDH1 (isocitrate dehydrogenase (NADP(+)) 1)
- NAP1L1 (nucleosome assembly protein 1 like 1)
- APOE (apolipoprotein E)
- HACD3 (3-hydroxyacyl-CoA dehydratase 3)
- CCND2 (cyclin D2)
- SYNRG (synergin gamma)
- NRXN2 (neurexin 2)
- BNIP3L (BCL2 interacting protein 3 like)
- ACSL5 (acyl-CoA synthetase long chain family member 5)
- ITCH (itchy E3 ubiquitin protein ligase)
- AKR1A1 (aldo-keto reductase family 1 member A1)

Down-regulated or lower (15):
AGXT, ARIH2, BECN1, CCDC144A, CD7, CHD3, DSP, ELF5, ELK4, FN1, GNPDA1, ICAM3, LINC00574, TBC1D31, TSPAN3
